Organism: Homo sapiens
Source: Enrichr library LINCS L1000 Chem Pert
Set type: genes differentially expressed after treatment with a drug or compound
Resource: https://clue.io/

Up-regulated or higher (197):
AASS, ABCA5, ACO2, ACTG1, ADAMTS7, ADH5, AGO2, AKR1B1, AKR1C3, AMDHD2, ANP32A, AP2S1, AP3S2, AQP1, ARHGAP28, ARHGAP33, ARHGAP35, ARID5B, ARL6IP1, ARMC1, ARSD, ASPA, ATF1, ATG9A, ATP11A,
ATP1A1, ATP2B3, ATP2C1, ATP5F1D, ATP5MG, ATXN10, AURKA, B4GALT4, BAP1, BCKDK, BCL10, BCLAF1, BCR, BEX4, BICD2, BZW1, C11orf71, C5, CA4, CACNG4, CACNG5, CALU, CARMIL1, CAT, CCDC59,
CCHCR1, CCKBR, CCL25, CCL5, CCR9, CD244, CD4, CDC40, CDH4, CDKN1C, CEP76, CERS4, CHD7, CHRNA3, CLDN15, CLDN7, CORO1A, CPD, CPN2, CREB3L1, CTF1, CYP51A1, CYTH1, DDX31, DERA,
DGCR11, DHPS, DHRS7, DICER1, DLEC1, DNAH17, DNAH6, DNAI2, DPYSL3, DTNA, EDEM3, EGFR, EHMT1, EIF2S2, EIF4E, EMC7, EN1, EPB41L3, ERC2, ESR1, ETF1, EZH2, F11R, FAM149B1, FBXL12,
FERMT2, FN1, FOXC2, FOXO1, FZD3, GAPDH, GNL3L, GPR107, GTF2H2B, GUF1, GYPA, HAVCR1, HDAC6, HEMK1, HNF4G, HNRNPAB, HNRNPH3, HOMER2, HSP90B1, HSPH1, ICOS, IGSF9B, ITM2B, KIF18B, KIF5C,
LAP3, LHCGR, MAGOHB, MELK, MNAT1, MTERF3, MVB12B, NOL3, NOTCH1, NOX4, NPEPL1, NPHP4, NR0B2, PAK4, PAX4, PHGDH, PHKB, PKLR, PLCE1, PLP1, PLSCR2, PLXDC1, PLXNA1, PODXL, PPIL2,
PRCP, PTK2B, PTMA, RAP1GAP, RASGRF1, REEP4, REEP5, REG1CP, RFPL2, RFX1, RGS10, RGS5, RNGTT, RPA1, RPL18, RREB1, SERPINB13, SIKE1, SLC19A4P, SLC22A1, SLC29A1, SLC30A10, SLC3A2, SMNDC1, SMYD3,
SOX11, SPAG7, SPEN, SPINK2, SPN, SPPL2B, SRC, SSTR3, SUV39H1, SYK, TAF4, TIMP3, TMEM97, TP53BP1, UBE2C, UBQLN2, UTP14A, WNT7A, WSB2, XBP1, ZNF148, ZNF586

Down-regulated or lower (43):
BBIP1, ALDH9A1, ANK3, ASGR2, ELK1, ATIC, RETREG2, CLEC1B, FOXG1, CSNK2A1, GRK5, APOA1, H2BC8, NR3C2, ZNF83, WDR83OS, ZNF821, BRCA2, FOXO4, GPRASP3, APOC4, ALMS1, CHCHD7, ETAA1, BABAM2,
DHX58, CCL19, ALDOA, BAX, CALM1, IL6ST, CDKN2A-AS1, BCL7A, DDX19A, BPTF, ESYT1, CPNE3, SKIC8, FH, CD1B, F10, ALDH4A1, ZNF862

Set: CPC014 HA1E 6H-hy-10159-10.0
